Organism: Homo sapiens
Source: Harmonizome dataset Tahoe Therapeutics Tahoe 100M Perturbation Atlas
Set type: drug perturbation
Association: gene-drug perturbation associations by differential expression of gene following drug perturbation
Measurement: gene expression by RNA-seq

Increased expression (100):
MYO10, AKAP12, JARID2, FN1, ABCA1, CD44, TRIO, KCNMA1, FMNL2, NALF1, MYH9, HIVEP2, PLOD2, GBE1, PRELID2, MAP4K4, ASPH, AGAP1, CXCL8, SMAD3, FAM13A, FNDC3B, MAGI2, RUNX1, ELL2,
PDE3A, ZSWIM6, OGA, ITGA2, GLIS3, BNIP3L, EXT1, COL6A1, COL6A3, VEGFA, RAI14, FRMD6, PALM2AKAP2, PPFIBP1, NAV1, ITPR1, ABL2, HDAC9, YEATS2, SAMD4A, ETS1, MACF1, HSP90B1, VCL, ITGB1,
ZNF638, KTN1, KIAA1217, P4HA1, STAT3, IMMP2L, PTPRM, MYCBP2, ANKRD12, MMP12, PTK2, EGFR, ANO6, EEF1A1, PLEC, TTC3, NOTCH2, TMEM165, ESYT2, NAV2, FNIP1, IGF2BP2, SLC2A3, PPP1R15A, RBPJ,
NBEAL1, MYO1E, NFE2L1, SPTAN1, FNDC3A, ERN1, SEPTIN9, INTS6, AKT3, CEMIP, RAD51B, FER, ERO1A, NEDD4L, HNRNPC, TNFAIP3, TNS1, ARIH1, TIMP2, PAPPA, SOD2, LTBP1, NRIP1, RASA2, DYNC1H1

Decreased expression (100):
VIM, INHBA, GAPDH, STC1, COL1A1, TMSB10, MMP1, UACA, SERPINE1, COL1A2, SPARC, HSPA5, GREM1, FTL, ADAMTS6, CCND1, PTMA, CAV1, POTEF, HHIP, PDE4D, PRSS23, EIF1, PABPC1, S100A6,
ARHGAP21, TPI1, COL4A2, CAVIN1, LGALS1, LOX, CALD1, CALU, ZEB1, B2M, PFN1, TMSB4X, ALCAM, SRGN, FBN1, PHLDA1, RPL35A, ATP8B1, ACTG1, IGFBP4, TPT1, GRIK5, TUBB, APOLD1, TMEM263,
NR2F2, MAP1B, OXR1, RPS24, CCNI, OSMR, PRRX1, CD59, ANKRD28, H1-0, RPS25, TBX2, DNER, POMP, LOC112694756, GNAS, LMNA, ZFP36L1, ADAMTS4, WNT5A, TOP2A, ARL6IP1, UBC, KPNB1, RPL32,
RPL23, LAPTM4A, GLI2, SERPINH1, TAGLN2, RNF213, POU2F2, TMEM158, CALM1, TFPI2, COL3A1, EIF4A1, HAS2, YWHAB, RARS1, RRBP1, SERINC3, KLF6, H3-3B, RPL27A, SERF2, TNPO1, RPS13, GLG1, CAP1

Gene list: Retinoic acid_hTERT-HPNE
Retinoic acid perturbation in hTERT-HPNE cell line (Tahoe Therapeutics)
